Organism: Homo sapiens
Source: Harmonizome dataset NIBR DRUG-seq U2OS MoA Box Gene Expression Profiles
Set type: drug perturbation
Association: gene-drug perturbation associations by differential expression of gene following drug perturbation
Measurement: gene expression by RNA-seq

Increased expression (19):
MT2A, HDAC5, MYL2, PPDPF, CRYAB, ITGB5, LSM7, KRT18, KISS1, RNF145, C11orf86, SEMA7A, RPL28, ATP6V0B, ID3, RPS5, TIMP1, RPL37A, AVPI1

Decreased expression (30):
FDFT1, SCD, CTSV, SH3D19, ACTG1, TMEM237, ERG28, GCAT, CALB2, FADS2, HDAC6, ST13, AFF4, CSNK1G3, DHCR7, RRAS2, SOAT2, HMGCS1, NUDCD1, SLC25A40, AARD, TPM1, RBM25, MUSK, LMBR1,
HMOX1, ST6GALNAC5, SOX4, EDN2, REEP4

Set: AF-19-KN63_10uM
Dose=10uM, Atosiban, Oxytocin (OT) Antagonists targeting AVPR1A, OXTR (Novartis, 5311010)
Link: https://pubchem.ncbi.nlm.nih.gov/compound/5311010
